Organism: Homo sapiens
Source: Enrichr library MCF7 Perturbations from GEO
Set type: genes differentially expressed in MCF7 cells after a perturbation
Resource: http://www.ncbi.nlm.nih.gov/geo/

Up-regulated or higher (227):
ABCA12, ACOT13, ACTG2, ADCY9, ANKRD1, ANKRD13C-DT, APBB1IP, AREG, ARHGAP26, ARHGEF9, ASNSD1, AUTS2, BCL2, BCOR, BIRC3, BTC, BTN3A2, C1QTNF6, C5AR2, C6orf141, CA12, CAP2, CCN1, CEMIP2, CHCHD10,
CHPT1, CLDN1, COL12A1, CRY1, CXCL12, CYP1B1, DDAH1, DEPTOR, DEXI, DIO2, DPH3, DSCAM, DST, EDN1, EGR3, EIF2B3, ELOVL2, ENDOD1, ESCO2, FABP5P3, FHL2, FILIP1L, FJX1, FLRT3, FOSL2,
FRK, GAB2, GADD45A, GAL, GASK1B, GBP3, GDAP1, GEM, GFRA1, GIMAP2, GJA1, GLA, GPAT3, GPR68, GPX8, GREB1, GRPR, GTF2F2, HCP5, HEG1, HEY2, HLA-DRB4, HMCN1, HSPB8, HSPH1,
HTR1E, IFIT2, IFNL1, IGSF1, IL20, INPP5F, ITGA1, ITGA2, JAM2, JPH1, KLF6, KLHL8, KLRK1, LAMB1, LAMC2, LCP1, LINC00052, LINC00173, LOC400927, LONRF2, LRRC58, LTV1, LYRM7, MB21D2, MBNL1,
ME1, ME2, MED13L, MICAL2, MICB, MIMS1, MIR503HG, MLH1, MOCOS, MOCS2, MRPL13, MRPL19, MYB, MYBL1, MYOF, NBPF22P, NBPF6, NCK2, NECAB1, NLN, NOLC1, NPY1R, NR5A2, NT5E, OBSCN,
ODC1, OR10J1, PACC1, PALLD, PAPSS2, PCDHB4, PCP4, PDCD2L, PDE4D, PDZK1, PGR, PIR, PKIB, PLD6, PLEKHS1, PLXDC2, PMAIP1, PODXL, POU2F1, PRSS23, PSG5, PSG7, PSG9, PUS7, RAB31,
RAB32, RABEPK, RALGAPA1, RAPGEFL1, RARA, RASGRP1, RBBP8, RBM24, RBP7, RERG, RET, RETREG1, RIMS4, RIOK1, RIOX2, RNF115, RPP40, RPUSD1, RTN4RL1, SAMD15, SAMD9L, SENP3, SEPTIN4, SFXN2, SGK3,
SH2D5, SH3D19, SIAH2, SLC16A1, SLC16A14, SLC26A2, SLC7A11, SMIM30, SMYD2, SNAI2, SNORA8, SNORD116-26, SNORD13P1, STX12, SULF1, SYT10, SYTL5, TARS1, TENT5A, TET2, TGFB2, THBD, TMEM131L, TMEM164, TMEM179B,
TMPRSS3, TMX2, TPD52L1, TSPAN5, TTPAL, TXNDC12, UBLCP1, USP17L6P, USP42, UST, UTP6, VAV3, VEPH1, VXN, WIPF1, XAF1, YAE1, ZFP90, ZNF138, ZNF260, ZNF267, ZNF280C, ZNF43, ZNF675, ZNHIT6,
ZPR1, ZSWIM6

Down-regulated or lower (373):
MRPL54, MIR639, FAU, COMT, SLC5A6, RAB27B, ARL2, LMAN2, LAMTOR4, ERF, PCGF2, CCNF, INGX, ITPA, TACSTD2, ROMO1, OAZ1, H3C7, TAX1BP3, BST2, NUBP2, PGLS, PHOX2A, PFKL, RPPH1,
GLMP, CFL1, KANK3, MRPL28, CYC1, PSMC4, ZIC3, TEKT2, NDUFA11, NDUFB7, TSPAN15, MIR492, ITGB6, PTMS, CES1, CYB5R3, H3C13, UBE2S, URM1, HACL2, LY6E, TMEM208, LYPD3, SCNN1A, SMDT1,
FXYD3, TXN2, SNORD41, GET3, H2AC18, MEF2D, ALAD, H3C11, YIF1B, NDRG1, KRT86, PPFIBP2, S100A14, ATP2C2, ST3GAL1, TFPT, SLC71A2, ARRB1, RNF5, NAA38, PACSIN3, PLPP2, G6PD, ARPC1B, CEACAM5,
ETV4, PPP4C, ACSS1, CD151, GUSBP1, LSM7, EDARADD, TBC1D10A, SLC25A6, ST6GALNAC5, H4C2, RTL10, BRK1, BCAP31, H2AC20, H1-5, UPK3B, ATF6B, UPK2, SLC44A2, SPAG4, CLDN3, KRT81, DDR1, TSPAN12,
CDK5RAP3, HSPB1, AAMP, PPDPF, RAB3D, RAB1B, GRHL3, EBP, RPS6KB2, STRA13, PRSS22, BOLA1, TCF25, BAG6, ISG15, MGMT, NDUFS8, NT5C, HCAR1, WBP1, KAZALD1, HES1, ATP5MC2, NHERF2, POLR2L,
SH3BP4, H2AC8, ALDOAP2, ST3GAL4, CALML5, YPEL3, ERBB2, TMPRSS4, DDAH2, JUNB, RNF187, CHRM3, DHRS3, RHOC, PTTG1IP, RPS19, SLC25A5-AS1, IGHMBP2, SPACDR, S100A16, MIF, GUK1, GFUS, GRIK1-AS1, ARF5,
H2BC14, SCARNA13, TPD52L2, H2AC16, S1PR3, CCDC134, JMJD8, ZFP36L2, CITED2, NKIRAS2, AP2S1, LIMCH1, ARFGAP2, SNORD104, CSTA, CYBA, POLR2E, HRH2, PMEPA1, APOBEC3B, RMRP, P2RY2, GPX4, SARS2, SIVA1,
GABBR2, PMM1, NDUFA13, HSH2D, H4C4, IER2, BLOC1S1, CSRP1, UPK1A, H2AC7, NUDT8, APEX1, H3C8, SNORD33, CIRBP, FN3KRP, H2BC13, RPS28, WDR83OS, SAMD1, LINC01000, ATP6V0B, SSNA1, RMND5B, TRAPPC6A,
BTG2, ETV3, H19, ARHGDIA, MRPL41, SPDEF, ANKZF1, GGA1, WWOX, BBLN, H2AC6, ENO1, RPL18, LGALS1, TMEM259, H1-4, SNHG32, H4C5, ALKBH7, SMA4, PDXK, TMEM229A, IFI6, DBNL, LTBP4,
NOP53, LAMTOR1, CRIP2, FIS1, ARF1, SNORD95, TK1, ALDH3B2, CD2BP2, TSC22D3, FAM53C, TSPAN1, STRN4, PHPT1, CAPN1, PSENEN, CRABP2, TMUB1, IL1R1, IER5L, MCRIP1, MAVS, CDNF, GALNT10, SNRPB,
SNORD3D, AQP3, RNF5P1, TMEM147, LITAF, GIPC1, CHMP1A, CCDC71L, SHISA5, KLHDC1, NSFL1C, PC, FASN, RALY, SLC35H1, TERC, NNMT, SIGIRR, SNORA64, AGPAT2, CST3, ALDOA, CUTA, HMGA1, CYP4B1,
KRT80, RAB1C, APRT, BMP7, SLC16A13, BCL6, PSCA, NRSN1, N4BP3, PPP4R4, RABAC1, BSG, ARRDC1, CTDSP1, TNFRSF12A, SLC25A29, COMMD4, TRMT112, WBP2, SYNGR2, ATP5F1D, GUSBP15, FER1L4, RNF144B, GNB2,
RPL18A, DTX4, AP1S1, ELOF1, LSS, HSPA1B, ZBTB11-AS1, KIF22, TPI1, REEP4, MLF2, TMEM205, TM4SF1, HSD17B10, CLDN4, GCHFR, PHGDH, DYNLT5, MXD4, TIMM17B, UBE2NL, CRTC2, U2AF2, PPT2, CEACAM6,
NOTCH3, PLD3, ECH1, PNKD, HIGD2A, RPS9, UQCR11, RXRA, SERINC2, PRSS8, GUSBP9, XRCC1, CNPPD1, LDOC1, H4C13, HILPDA, AIP, CLN3, HMG20B, CRLF1, LSM4, CLIC3, HTR6, RPS2P32, ATP6V0A4,
LOC388022, TENM1, METRNL, ELOB, SLC39A7, C12orf57, SNORA71A, OSBPL7, NAGK, UNC5D, SQSTM1, S100A13, FA2H, DUSP4, TM4SF18, BMF, TNK2, RPP25L, EFNA1, ERBB3, ELF3, RPL8, MOCS1

Gene list: cyclin D1 siRNA + E2 24 hrs GSE48989 mcf7:345
Study: GSE48989
